Set: Pemetrexed_NCI-H2030
Species: Homo sapiens
Database: Harmonizome dataset Tahoe Therapeutics Tahoe 100M Perturbation Atlas
Description: Pemetrexed perturbation in NCI-H2030 cell line (Tahoe Therapeutics)
Set type: drug perturbation
Association: gene-drug perturbation associations by differential expression of gene following drug perturbation
Measurement: gene expression by RNA-seq

Increased expression (100):
- VIM (vimentin)
- HNRNPA1 (heterogeneous nuclear ribonucleoprotein A1)
- HSP90AB1 (heat shock protein 90 alpha family class B member 1)
- RPL7 (ribosomal protein L7)
- MCL1 (MCL1 apoptosis regulator, BCL2 family member)
- RPS8 (ribosomal protein S8)
- FLNA (filamin A)
- AKAP12 (A-kinase anchoring protein 12)
- PPP1R15A (protein phosphatase 1 regulatory subunit 15A)
- RPS12 (ribosomal protein S12)
- RPL19 (ribosomal protein L19)
- RPL4 (ribosomal protein L4)
- HSPA8 (heat shock protein family A (Hsp70) member 8)
- NPM1 (nucleophosmin 1)
- MT2A (metallothionein 2A)
- WWOX (WW domain containing oxidoreductase)
- RPL23 (ribosomal protein L23)
- PDE4D (phosphodiesterase 4D)
- HDGF (heparin binding growth factor)
- MYH9 (myosin heavy chain 9)
- RPS17 (ribosomal protein S17)
- NR4A2 (nuclear receptor subfamily 4 group A member 2)
- DNAJC5 (DnaJ heat shock protein family (Hsp40) member C5)
- CRIM1 (cysteine rich transmembrane BMP regulator 1)
- FTH1 (ferritin heavy chain 1)
- ERRFI1 (ERBB receptor feedback inhibitor 1)
- GLS2 (glutaminase 2)
- BMP6 (bone morphogenetic protein 6)
- CALR (calreticulin)
- ITGB1 (integrin subunit beta 1)
- PCBP2 (poly(rC) binding protein 2)
- KDM3A (lysine demethylase 3A)
- TPM3 (tropomyosin 3)
- EEF1G (eukaryotic translation elongation factor 1 gamma)
- PTMA (prothymosin alpha)
- RPS3 (ribosomal protein S3)
- RPL13A (ribosomal protein L13a)
- RPS19 (ribosomal protein S19)
- SLC2A3 (solute carrier family 2 member 3)
- SAMD4A (sterile alpha motif domain containing 4A)
- PLEC (plectin)
- RPL3 (ribosomal protein L3)
- RPL37 (ribosomal protein L37)
- SPTBN1 (spectrin beta, non-erythrocytic 1)
- HNRNPH1 (heterogeneous nuclear ribonucleoprotein H1)
- EEF2 (eukaryotic translation elongation factor 2)
- BNIP3L (BCL2 interacting protein 3 like)
- MYL6 (myosin light chain 6)
- ELL2 (elongation factor for RNA polymerase II 2)
- FAM107B (family with sequence similarity 107 member B)
- SFPQ (splicing factor proline and glutamine rich)
- RPL37A (ribosomal protein L37a)
- PABPC1 (poly(A) binding protein cytoplasmic 1)
- MYOF (myoferlin)
- STAT1 (signal transducer and activator of transcription 1)
- SOD2 (superoxide dismutase 2)
- RPS6 (ribosomal protein S6)
- RPL26 (ribosomal protein L26)
- BIRC3 (baculoviral IAP repeat containing 3)
- PFKP (phosphofructokinase, platelet)
- NAP1L1 (nucleosome assembly protein 1 like 1)
- RPL10A (ribosomal protein L10a)
- TNIP1 (TNFAIP3 interacting protein 1)
- CASC3 (CASC3 exon junction complex subunit)
- EEF1A1 (eukaryotic translation elongation factor 1 alpha 1)
- ADAM17 (ADAM metallopeptidase domain 17)
- RPL31 (ribosomal protein L31)
- NUMA1 (nuclear mitotic apparatus protein 1)
- ETS1 (ETS proto-oncogene 1, transcription factor)
- H1-2 (H1.2 linker histone, cluster member)
- PNN (pinin, desmosome associated protein)
- ATP11A (ATPase phospholipid transporting 11A)
- PPFIBP1 (PPFIB scaffold protein 1)
- PDIA6 (protein disulfide isomerase family A member 6)
- TFPI (tissue factor pathway inhibitor)
- TAF15 (TATA-box binding protein associated factor 15)
- MACF1 (microtubule actin crosslinking factor 1)
- TMSB10 (thymosin beta 10)
- RPL12 (ribosomal protein L12)
- RPS4X (ribosomal protein S4 X-linked)
- UBASH3B (ubiquitin associated and SH3 domain containing B)
- GPAT3 (glycerol-3-phosphate acyltransferase 3)
- ATF4 (activating transcription factor 4)
- HYOU1 (hypoxia up-regulated 1)
- UBA2 (ubiquitin like modifier activating enzyme 2)
- HNRNPU (heterogeneous nuclear ribonucleoprotein U)
- STC2 (stanniocalcin 2)
- APLP2 (amyloid beta precursor like protein 2)
- KRT18 (keratin 18)
- RRM2 (ribonucleotide reductase regulatory subunit M2)
- ATP5F1E (ATP synthase F1 subunit epsilon)
- LGALS1 (galectin 1)
- SMAD3 (SMAD family member 3)
- PPP3CA (protein phosphatase 3 catalytic subunit alpha)
- JARID2 (jumonji and AT-rich interaction domain containing 2)
- LDHB (lactate dehydrogenase B)
- CXCL2 (C-X-C motif chemokine ligand 2)
- CABIN1 (calcineurin binding protein 1)
- RPS26 (ribosomal protein S26)
- ANP32B (acidic nuclear phosphoprotein 32 family member B)

Decreased expression (100):
- ROBO2 (roundabout guidance receptor 2)
- TXNRD1 (thioredoxin reductase 1)
- IGF2 (insulin like growth factor 2)
- HDAC9 (histone deacetylase 9)
- PARD3 (par-3 family cell polarity regulator)
- THSD4 (thrombospondin type 1 domain containing 4)
- BICC1 (BicC family RNA binding protein 1)
- NRG1 (neuregulin 1)
- FTL (ferritin light chain)
- KYNU (kynureninase)
- MBNL1 (muscleblind like splicing regulator 1)
- PM20D1 (peptidase M20 domain containing 1)
- ERBIN (erbb2 interacting protein)
- SVIL (supervillin)
- SLC38A2 (solute carrier family 38 member 2)
- HSPA5 (heat shock protein family A (Hsp70) member 5)
- SYNE2 (spectrin repeat containing nuclear envelope protein 2)
- RBM39 (RNA binding motif protein 39)
- PITPNC1 (phosphatidylinositol transfer protein cytoplasmic 1)
- CYP1B1 (cytochrome P450 family 1 subfamily B member 1)
- ASH1L (ASH1 like histone lysine methyltransferase)
- DSCAM (DS cell adhesion molecule)
- ECT2 (epithelial cell transforming 2)
- EFNA5 (ephrin A5)
- RAD51B (RAD51 paralog B)
- MKLN1 (muskelin 1)
- NFAT5 (nuclear factor of activated T cells 5)
- PATJ (PATJ crumbs cell polarity complex component)
- TBL1XR1 (TBL1X/Y related 1)
- NEGR1 (neuronal growth regulator 1)
- TBC1D5 (TBC1 domain family member 5)
- ZFAND3 (zinc finger AN1-type containing 3)
- MSRB3 (methionine sulfoxide reductase B3)
- BABAM2 (BRISC and BRCA1 A complex member 2)
- RASAL2 (RAS protein activator like 2)
- NEDD4L (NEDD4 like E3 ubiquitin protein ligase)
- ARHGEF28 (Rho guanine nucleotide exchange factor 28)
- CSGALNACT1 (chondroitin sulfate N-acetylgalactosaminyltransferase 1)
- SMAD2 (SMAD family member 2)
- SIPA1L1 (signal induced proliferation associated 1 like 1)
- FBXO11 (F-box protein 11)
- GBE1 (1,4-alpha-glucan branching enzyme 1)
- OSMR (oncostatin M receptor)
- RERE (arginine-glutamic acid dipeptide repeats)
- ZBTB20 (zinc finger and BTB domain containing 20)
- MTHFD1L (methylenetetrahydrofolate dehydrogenase (NADP+ dependent) 1 like)
- ZMYND8 (zinc finger MYND-type containing 8)
- EGFR (epidermal growth factor receptor)
- PAWR (pro-apoptotic WT1 regulator)
- POTEF (POTE ankyrin domain family member F)
- RAD21 (RAD21 cohesin complex component)
- SRGAP1 (SLIT-ROBO Rho GTPase activating protein 1)
- RAB7A (RAB7A, member RAS oncogene family)
- GLIS3 (GLIS family zinc finger 3)
- MTHFD2L (methylenetetrahydrofolate dehydrogenase (NADP+ dependent) 2 like)
- CHD9 (chromodomain helicase DNA binding protein 9)
- AK1 (adenylate kinase 1)
- DST (dystonin)
- UTRN (utrophin)
- SPIDR (scaffold protein involved in DNA repair)
- RAB1A (RAB1A, member RAS oncogene family)
- SHANK2 (SH3 and multiple ankyrin repeat domains 2)
- EHBP1 (EH domain binding protein 1)
- ACACA (acetyl-CoA carboxylase alpha)
- ZNF207 (zinc finger protein 207)
- NTN4 (netrin 4)
- STAU1 (staufen double-stranded RNA binding protein 1)
- AP2B1 (adaptor related protein complex 2 subunit beta 1)
- INO80 (INO80 complex ATPase subunit)
- SBF2 (SET binding factor 2)
- BIRC6 (baculoviral IAP repeat containing 6)
- VPS13B (vacuolar protein sorting 13 homolog B)
- ZNF804A (zinc finger protein 804A)
- GNB1 (G protein subunit beta 1)
- ARIH1 (ariadne RBR E3 ubiquitin protein ligase 1)
- VCL (vinculin)
- TOP2A (DNA topoisomerase II alpha)
- TNRC6B (trinucleotide repeat containing adaptor 6B)
- TCF12 (transcription factor 12)
- SIK3 (SIK family kinase 3)
- ITFG1 (integrin alpha FG-GAP repeat containing 1)
- SBNO1 (strawberry notch homolog 1)
- ANKHD1 (ankyrin repeat and KH domain containing 1)
- ITCH (itchy E3 ubiquitin protein ligase)
- MAP3K20 (mitogen-activated protein kinase kinase kinase 20)
- BAZ2B (bromodomain adjacent to zinc finger domain 2B)
- USP34 (ubiquitin specific peptidase 34)
- RICTOR (RPTOR independent companion of MTOR complex 2)
- COL4A5 (collagen type IV alpha 5 chain)
- CAMKMT (calmodulin-lysine N-methyltransferase)
- XRCC5 (X-ray repair cross complementing 5)
- RPS4Y1 (ribosomal protein S4 Y-linked 1)
- GSK3B (glycogen synthase kinase 3 beta)
- PUM1 (pumilio RNA binding family member 1)
- CYB5B (cytochrome b5 type B)
- COG5 (component of oligomeric golgi complex 5)
- CAVIN1 (caveolae associated protein 1)
- DENND5B (DENN domain containing 5B)
- PPP2R2A (protein phosphatase 2 regulatory subunit Balpha)
- PHLDB2 (pleckstrin homology like domain family B member 2)
